Organism: Homo sapiens
Source: Harmonizome dataset LINCS L1000 CMAP CRISPR Knockout Consensus Signatures
Set type: gene perturbation
Association: gene-gene associations by differential expression of gene A following perturbation of gene B
Measurement: gene expression by L1000 assay

Increased expression (250):
ADO, SPRED2, SSBP2, EGR2, DEFB1, KRT19, STAT3, GNAS, SCGB2A1, AUTS2, MUC16, ASPN, HAL, CP, AKR1C2, THBS2, HOXB6, RAB25, NRBF2, CTSZ, PLLP, NFATC3, BPIFA1, EPHX1, RRAGA,
MEIS1, CCND2, CD9, SCNN1A, RAMP1, G0S2, ANKRD11, HOXB2, C14orf132, ELN, GPC3, MYH10, DEGS1, JPT2, PER2, PCDH9, CTDSPL, VTCN1, NVL, TIMP1, UCHL1, DDAH1, BRD4, CHAC1, NBPF10,
SERPINA5, BRD2, CYP4B1, WLS, RAB40B, SLC2A3, NFE2, ESR1, RGCC, PAPSS1, LY6E, ASRGL1, TMC5, STC2, ZNF281, RBPJ, DDX21, CTSV, MBOAT7, SYNJ2, COMP, AMIGO2, EIF4G1, C4BPA, PAMR1,
MSLN, LRIG1, PDGFC, NINJ2, LRRC15, CIT, SIX1, SIRT3, HLA-DQA1, LAMB3, STK39, HMGB3, TIMP3, FLRT3, TUBB2B, PNMA8A, CUEDC1, THBS1, DHCR24, FGB, MUC4, AZIN1, ZFP36L1, TIMM22, SMYD3,
PLAAT3, RTN3, SCGB1D2, ANO1, IGF2BP3, TSPAN8, CHD4, LRRFIP1, TLN1, PID1, PIAS3, PLIN3, TXLNA, CRLF1, FST, EYA2, RNF24, SFRP4, DIPK1A, CUX2, AKR1C1, FBP1, REC8, FASN, CEACAM6,
HOXC10, PTN, TUBB3, CNPY3, INHBB, EVI5, CALCA, ACTA2, S100A11, IFIT1, RPS6KA2, GARS1, SEMA3C, CDA, FGG, FEZ1, TMBIM6, ATP6V0D1, VCL, DYNLL1, LAMP5, BCAT2, PSAT1, PTGIS, ETV5,
SYBU, PCNX4, COL16A1, SH3BP4, IPO13, ZBTB16, TIMM17B, SMARCA1, COL4A5, ALB, THOC2, TACSTD2, MAP1A, ARSL, NXN, AGRN, NUTF2, GRK2, WNT5B, SC5D, DACH1, COL5A2, GOT1, CYP1B1, TNS1,
YTHDF1, IL1R1, GRHPR, SGMS1, OXTR, FBXO2, TREM1, HIP1, FGA, TUBB4B, CARMIL1, HOMER2, SEPTIN10, KPNA6, CD99, SH3GLB2, BPHL, PTK2, MMP2, PSD3, SLC20A1, MNAT1, CLTA, TTC39A, FBLN5,
PTGER3, ITGBL1, LOXL1, WBP4, PLAGL2, FXYD6, AGAP1, CTSK, ELOVL5, TCF3, NACAD, RABIF, MAN2A1, TCP11L1, MOXD1, SHB, SHROOM2, LGR4, ANXA9, LDHA, MFAP5, CBS, ANXA11, THBS4, IGFBP1,
GLDC, SMPD1, SLC22A1, KLF13, WASHC5, PXDN, GPC1, PRNP, PKD2, SPRY4, FA2H, PDGFRA, INHBA, ZDHHC7, FDPS, SLC12A7, PKM, MXRA5, KIF13B, GAS6, MAP9, CD4, ELF3, NIBAN1, OLFML3

Decreased expression (249):
HSPB1, DNAJA3, CXCL13, TFF1, LXN, PAN2, LGALS13, JCHAIN, FABP4, VCAM1, S100A8, ALDH1A1, CHPT1, SLC2A5, MYBPC1, CSGALNACT1, LYZ, TBX3, FCGBP, CXCL5, ADAMDEC1, AKAP8, TBC1D4, CHI3L2, CD36,
GZMA, BCL2A1, RGS1, RARRES1, CLEC2B, PI3, SMPDL3A, FHL1, BTN3A3, NRCAM, FGF13, LTF, MYOT, CRYAB, IKBKE, S100A9, HHEX, C1QA, CD69, S100A7, TARP, ID3, GSAP, BTN3A2, HSPB8,
DES, FOSB, MAGEA3, CXCL6, OLFM4, AKR1B10, CLIC2, SCD5, TMEM158, SNCA, AIM2, APOBEC3B, CSTA, GZMK, MGST2, HMGCS2, TTN, IL32, CCL5, SPARCL1, SERPINB5, AKAP12, COQ8A, SLC6A8, MT1G,
PDE4B, HEY1, MT1E, LPAR6, PLA2G2A, KYNU, KLF2, CLCN3, AKT3, RNF128, CD27, SVIL, TPD52L1, CTSS, NKG7, COCH, MYO1C, PTGER4, LAMA4, SRGN, STOM, NTRK2, CD59, KRT20, MT1X,
ACTA1, TCIM, CRABP1, SPINK4, GOLGA8A, MMP12, HMGCS1, ATP8A1, GNG11, TSPAN7, GBP1, LY75, ODAM, RND3, SLC5A6, CA12, HBB, ETFB, DUT, PDK4, DCT, KLHL41, CXCL9, PDE2A, AQP1,
GALNT1, ATP2A1, MYL1, ROBO1, ALOX5, LYST, TRIM14, EDNRB, ID1, BTN3A1, FXYD3, CRYBG1, FOS, MS4A1, GIPC2, CXCL10, MB, SLC25A37, NNMT, DHX40, GIMAP6, PSCA, CAPN3, TRIM16, KRT6B,
CTSE, SLC4A1, KCNN4, MNDA, AHSP, TNIK, SAMSN1, GCH1, MSRB2, DSC2, GATM, DSG3, GPRC5B, CXCL12, MRPL40, PDLIM3, PPARG, PSMB9, GJA1, ISG20, RAB29, MS4A4A, DUOX2, KRT14, ADIRF,
P2RY14, LYPD3, SAP30, CCL19, APOLD1, SLC39A14, DRC9, GALNT7, LOX, MBOAT2, PLVAP, SULT1C2, FABP5, PRMT1, AIMP1, MYH2, SPRR2B, GYPC, C1QB, DHRS2, CA2, RELB, MCTP1, POU4F1, KRT6A,
IGFBP4, MT1F, CLCA2, CST7, PDE4D, C1S, CLCA4, TNFAIP3, PARP12, ATRAID, PYCARD, RAB13, SLC26A2, PNISR, PLOD2, SLC35A3, MARCHF3, CORO1A, CENPE, SPRR1B, KLF9, KRT13, LIPG, CLCA1, FERMT1,
HACL2, HLA-DOB, MAP3K5, ZNF652, LY6D, FABP7, JUNB, DGLUCY, TMEM176B, TENT5C, PLS3, ADD3, LY96, SLN, TNNI2, GNG12, CSRP3, PMP22, ERAP2, GBP2, C1orf115, SLC16A1, ICAM2, HMMR

Gene set: LPAR1
lysophosphatidic acid receptor 1. The integral membrane protein encoded by this gene is a lysophosphatidic acid (LPA) receptor from a group known as EDG receptors. These receptors are members of the G protein-coupled receptor superfamily. Utilized by LPA for cell signaling, EDG receptors mediate diverse biologic functions, including proliferation, platelet aggregation, smooth muscle contraction, inhibition of neuroblastoma cell differentiation, chemotaxis, and tumor cell invasion. Two transcript variants encoding the same protein have been identified for this gene [provided by RefSeq, Jul 2008] (NCBI Entrez Gene Database, 1902)
Link: https://ncbi.nlm.nih.gov/gene/1902
